Organism: Homo sapiens
Source: Enrichr library HDSigDB Human 2021
Set type: gene signatures collected for Huntington's disease research
Resource: https://www.hdinhd.org/

Genes (216):
PM20D1, NFASC, CDH18, SLAMF7, REG3G, PPP1R7, ZCWPW1, CUX1, HELZ, DNAH1, SARAF, KRTAP13-1, ADGRA3, PITRM1, VGLL4, FTSJ3, MCOLN1, ARAP1, PLPPR1, SART1, TTYH2, COA3, CELA3A, ENC1, RCN1,
BECN2, NEU4, OR2T5, TMTC1, PKNOX2, CALB2, EPN2, RARB, TAAR7P, EDN3, ADAMTS19, TNRC6B, OR2AK2, CDC42SE1, TGFB1I1, DEFA5, ZC3HAV1, HOXA9, FOXD4L5, SAFB, SORBS1, FOXP1, SH3KBP1, CFL1, CMTM2,
MCIDAS, SLC2A8, FOXD4L1, REG3A, MBTPS2, PSMD11, FCER1G, ZC3H14, F2R, LDLRAP1, DIDO1, CYLC1, FOXP3, SPAG6, BMERB1, TTI2, OSBP2, KASH5, MUC1, NGFR, PTPDC1, RHOJ, FOXD4L4, TMEM9B, IZUMO4,
YBX3, KLF4, ABCA6, EPS8L1, TCF21, TSN, INSL3, DAPK3, KLRB1, RFX7, ASPH, CCN4, PCYOX1L, PER2, SLC2A2, HUWE1, INHBE, UBTF, FOXD4L3, DHX9, JADE3, SHISA9, SMOC1, THUMPD1, MDP1,
MORF4L2, MGARP, SCP2, GCC2, MAGEB6, ERO1B, TXNRD2, SNX13, TAF9B, FAM89A, ABCD3, MRPL22, PLIN3, CELA3B, CRABP2, RPIA, TAS2R10, TEDDM1, OR2T29, TPH2, NSMCE4A, ADSS1, FAT3, MRPS2, RNF17,
AGXT, PLEC, BCKDK, SLC52A3, MAGEB2, ACTR6, PDCL2, FOXD4, FIGNL1, DYNLT1, SLC5A10, OR2T4, SEH1L, MELTF, TLN2, BRAP, ZNF771, CYFIP2, SLC25A3, FABP5, KRTAP13-2, JAG1, NRROS, SBNO1, FKBP8,
OR10D3, ESCO1, VMA21, ADAP1, FOXD4L6, BYSL, DCK, GTSF1, VPS13C, ZNF667, SMARCA2, OR11L1, LRRFIP1, MAGEB4, OR4C15, ARFRP1, BLOC1S1, MAGEB1, TUT1, LMBRD1, EIF4G2, RAD1, MYLK2, ARHGAP39, ZBTB33,
PICK1, TSNAXIP1, CDKL2, MAGEB6B, PPP3CB, KYAT3, BCR, LRCH2, HMGCS2, DLGAP2, PAPSS1, CCDC92, FABP5P3, PITPNC1, CSNK1D, SP110, PPM1K, GPR22, FBXL6, AEBP2, GOLGA7, GCHFR, HSPB6, SAXO6, SPHK2,
GALNT12, S100B, OR6C1, SPINK5, HEPH, KLHL32, MIA3, FBXO32, DIO1, PLCB4, NOD1, PPP2R5E, HGS, RABEP1, KRTAP13-4, MRPL35

Gene list: Influence Of REST Knock Down On Expression In HdhQ7 Control Mice GSE42107
Study: GSE42107
